Silenced gene: RAMAC
Species: Homo sapiens
Database: CM4AI KOLF21J CRISPRi Gene Perturbation Atlas, Harmonizome

Up-regulated genes (295):
GABRD, NYX, CYS1, GRIN2C, HLA-DQB1, C13orf42, TMPRSS11F, ZNF548, C1QL3, ZBBX, SPOCD1, MEOX2, SYP, WARS1, PPP2R5B, GBX2, TAF9B, DNAH1, BTN3A3, VXN, TBX6, LCP2, CFAP70, INPPL1, IFT20,
USP44, ZFP57, ACTG2, PKD2L1, NTSR1, HSPA1L, WDR88, CLRN1, TEX22, DMBX1, CALY, TRIL, SLC28A2, ITPRID1, SOBP, C17orf100, PCDH19, ETV3, OR52N2, ABCC6, NT5DC4, NUDCD1, GYS2, IKBIP, SLC34A2,
C1orf202, MYO7A, ERVW-1, SLC25A51, LSMEM1, SLC2A7, TMEM116, CAPS, CCNL1, GGPS1, LRRN3, ARHGDIG, CAV3, IGFBP7, GABRG1, BCL2L1, GLIPR1L2, ARID5A, H4C4, GOLGA2, PCDHB3, SERPINE1, DRC3, TMEM121B, CA7,
TDRD12, MAFF, ASXL3, TBC1D10C, GNA14, NLRC3, POTEJ, CDKN2B, B3GALT4, ZNF423, ZSCAN2, MYL11, SLC5A1, DISP2, RNF182, CERS3, IER2, HAPSTR2, MRPL9, TRIM73, MAP3K6, EPPIN, TBC1D3I, RRAS, ASMT,
OR2A42, GDA, PCYT1A, PRKAR2B, LRRC61, PLD6, MAP3K7CL, PKP2, KCNA3, CFAP91, PSKH2, FGF20, FZD5, PHLDB2, PODNL1, UPK2, HIPK3, PRMT3, RGN, PRDM7, SLC22A1, RSPH14, BTBD18, TULP2, HOMER1,
JADE2, ZNF827, DNAH8, DUSP6, PARP6, H2BC10, MAFA, UBE2Q1, SLC3A2, LAMP5, SIT1, CHRNB4, ZNF2, GPR146, CLPSL1, FAM78A, SPMIP6, MUC20, SEPTIN8, MGAM, ETFRF1, PLXNA2, ACAT2, EPHA3, TRAF1,
MYH2, SLC6A12, SLC2A8, TRIM74, BAHCC1, FBLN5, GNRHR, OR2T8, ZNF365, SPDYE16, SEMA3B, PARP3, RFTN1, LRRC39, OR1F1, RIPPLY2, UBASH3B, HTR2B, TSPAN16, PMVK, SLC22A14, ZNF764, RASD1, NKPD1, ZNF879,
MINAR2, BRF2, SCGN, GOLGA6L4, PRSS35, ZC3H15, RFPL3, BBOX1, ARMCX6, KRT7, LY6G5B, DNAJC9, ELFN2, GTF2IRD2, NSL1, ARAF, NPM2, CT55, CYP4A11, CHRNA4, GAS2L1, ARHGAP15, CCK, FSCN2, TINCR,
PDYN, ZMAT1, OXTR, KLC3, FAM43B, LMX1B, RAG1, ADRA2B, TFPI, CCDC78, WDR75, GPR141, NCCRP1, TRHR, FREM1, ALLC, ANGPTL8, OR3A3, TTPA, TRAF2, FOXN4, CTXN2, SHOX, CSGALNACT1, JCAD,
ZC3H11A, BMPR1A, SOX30, PPARG, PCDH11X, CD28, ZNF471, NXPE4, KCNMB1, OR4D2, ARC, PLOD3, CELA2B, GJA10, ZNF563, CDK5RAP3, ACRBP, GPR17, TMBIM1, PCDHGA11, ZNF436, TNK1, ZC3H12A, ARRB2, SERPINI1,
RADX, TCAP, DEXI, HEPACAM, DRICH1, H2BC14, CCDC80, CAMK1G, WEE2, LGR6, TM4SF20, TBC1D9, SHLD3, WFDC10B, SGMS2, TPTE2, SCYL3, DSCAML1, WFDC8, CDX4, SULT1A3, UNC80, MYT1L, PLXDC1, NMUR2,
GP5, RAMACL, GPR34, TAPBPL, CPM, CD164L2, RBM46, CCDC194, CD79A, DHDH, DDX4, GRM5, DDO, TFF3, SPAG5, B9D2, SAA4, CFAP68, POTEF, KCNN1
